CPC004 HCC515 6H-erythrosine sodium-10.0
Homo sapiens, Enrichr library LINCS L1000 Chem Pert

Set type: genes differentially expressed after treatment with a drug or compound
Resource: https://clue.io/

Up-regulated or higher (42):
IVD, MYCBP2, BCL6, ATP2A3, KNL1, JAG1, IGFBP1, NPAS1, XK, TRAPPC3, RNH1, CD4, LGALS3BP, ZNF821, FBXO7, CYP2A7, ARHGAP25, ATRX, NRF1, BAZ2A, KRT31, ZNF83, EXO5, BAG3, BRD3OS,
LEPR, KLHL22, CD3G, AAGAB, ZNF355P, ZNF862, IL1R2, KCNK5, RAD50, AFF1, BAIAP3, MARS1, ANK2, ABCF2, LMX1B, TOR1AIP1, CYP2W1

Down-regulated or lower (53):
ANK1, ASIC2, ATG4B, ATP5MJ, BBLN, BCL7A, BZW1, C1QA, C2orf68, C3, C5, CA12, CACNB1, CALML5, CASK, CDK1, CDK9, CEP68, CGREF1, CHL1, CHP2, CLU, COL11A2, COPS8, CTSE,
DCTN3, DENND6B, DENR, DFFB, DHX34, DOCK6, DPM2, ENSA, EPB41L1, FBXO9, FKBP14, GSTZ1, KXD1, MEF2C, MIA2, MICALL1, MTF2, PIN1, PLSCR1, POLE2, RFC2, SATB1, SLC37A4, SMARCA4, SPDEF,
TBC1D1, TIMELESS, UBE3B
